Gene list: MMP2
Organism: Homo sapiens
Source: Harmonizome dataset CM4AI KOLF21J CRISPRi Gene Perturbation Atlas
Set type: gene perturbation
Association: gene-gene perturbation associations by differential expression of gene A following perturbation of gene B
Measurement: gene expression by RNA-seq
matrix metallopeptidase 2. This gene is a member of the matrix metalloproteinase (MMP) gene family, that are zinc-dependent enzymes capable of cleaving components of the extracellular matrix and molecules involved in signal transduction. The protein encoded by this gene is a gelatinase A, type IV collagenase, that contains three fibronectin type II repeats in its catalytic site that allow binding of denatured type IV and V collagen and elastin. Unlike most MMP family members, activation of this protein can occur on the cell membrane. This enzyme can be activated extracellularly by proteases, or, intracellulary by its S-glutathiolation with no requirement for proteolytical removal of the pro-domain. This protein is thought to be involved in multiple pathways including roles in the nervous system, endometrial menstrual breakdown, regulation of vascularization, and metastasis. Mutations in this gene have been associated with Winchester syndrome and Nodulosis-Arthropathy-Osteolysis (NAO) syndrome. Alternative splicing results in multiple transcript variants encoding different isoforms. [provided by RefSeq, Oct 2014] (NCBI Entrez Gene Database, 4313)

Increased expression (265):
DYNAP SPNS2 KCNK15 PTGER4 CFAP45 NUDT18 SLITRK1 CCDC121 KLK4 MYH6 DSG3 WFDC1 ITIH2 TAF7L SPATA46 PTPRQ CD22 SPMIP3 MEOX2 MRPL53 LGALS7B OR56A3 CHCT1 SEL1L2 SLC38A3
APOA1 ENPP6 SIX1 TMPRSS11A TEX101 IL11RA SIX2 CLDN2 GJA5 DMP1 FAM153A PTPRB FAM170A SECTM1 FOXD1 MYO7B GPR21 CARD16 HCST ETNK2 OCSTAMP MSANTD1 SHE COPZ2 FAM216B
ATOH7 MYO1A GALR3 TRPV5 MYOM3 SCN2B SPINK4 TSGA13 PRSS41 SOX18 MISP LRRC53 CSTL1 TYRP1 LILRB3 SLC35G6 LOC114841035 GK3 TMEM275 CCDC9B GIPC3 ZNF726 MCHR2 ROPN1B CAPN9
AHCYL1 FMO2 TAF9B RTL9 MSANTD5 HSFX4 PNMA6F NOTCH2NLB LOC124903233 SMIM45 OR52P1 IQCN SPEM2 DEFB131B SPMIP9 RTL5 GSG1L SMLR1 S100B NPFF C1QL2 OR2A12 ZIC4 GOLGA7B RHCG
CATSPER3 ANXA10 C3orf80 CHRD TACR2 SAA2 TBC1D3L TBX10 ABCA9 GATA4 OR7D2 KL SLC22A8 MS4A5 CNTN6 ABHD15 ADIG NXPE4 KRTAP5-2 DNAH12 NUTM2F DDX4 DAND5 FITM1 CLEC4G
CYS1 FIBIN RERGL EMP1 NUPR1 SULT1C3 CER1 P2RX2 PYHIN1 RTN4RL1 NPBWR1 LPAR5 EXTL1 UBQLNL NIM1K DQX1 CCDC154 NPIPB15 STAB1 KLHL6 SLC7A9 WFDC6 SLC6A17 NPFFR1 OR56A4
SERINC4 ECM1 UTS2B CALR3 TCN1 KCNK16 LRRC43 EIF4EBP3 AOC1 MSMP POU4F1 IRX5 OR6B1 SERPINB4 CCDC78 SLC17A3 VMO1 NR2F2 GOLGA8M GPT ITGAL ANGPTL6 AKR7A3 TMPRSS12 KCNV1
DMRTC2 ANKRD2 PENK SOSTDC1 CGA TGM4 PGR PADI6 GPAM ZC2HC1C SERPIND1 PCDHA13 GNPAT ZNF710 MRPS31 E2F7 RASL11A ZSCAN32 EEF1D PRDX5 PDZD9 HORMAD2 INTS7 LUC7L3 SHARPIN
MARCHF7 KIF6 CHERP SPMIP10 SETMAR RASGEF1B MZT2A TRAK2 STIM1 SCN11A LIMK1 PCDH18 OLFM2 PSTPIP2 TMEM191C OCM ADAMTS18 SIX3 UBXN2B VWA2 AFF2 ARCN1 ERAL1 METTL23 LBH
CHFR LYRM1 NOTCH2NLA DHX8 NCEH1 USP28 NRSN2 FGGY DSCAM FAM234B SETD1B SCAND3 BTD VAMP7 PPP1R15B ALDH1A1 ADH6 ADAP1 GTF2A1L XK CPM ZFP92 RGN RAB12 TUBB4A
SLC5A8 LNX1 C15orf40 TRPM4 BCL7B CCNC C2orf69 CLP1 PDPN SNTB2 DLC1 FGF14 TENM1 POLR2G FTCDNL1

Decreased expression (143):
LRATD1, RBM44, C17orf100, VPS37D, RNF128, TOM1L2, ACSL6, UCMA, SLC2A9, MGARP, PIRT, ROPN1L, RPA4, KLK6, PNPLA8, LTF, EMILIN1, CD80, GABRR1, F10, SFN, ALDH3B1, LMNTD2, TFPI, SLC23A3,
FLACC1, PRKN, PTX3, GNAT2, SLC5A9, DPPA3, SVOP, HSPB6, ANAPC2, C6orf118, HES7, LHX6, EOLA1, DAW1, CD160, DNAJB5, MMP2, INPP5J, SPATA18, MANEAL, UBL4A, PDK2, CFAP300, MYO1H, CD99,
IGSF10, HMGN2, NEDD1, CCN2, DGKQ, SBSPON, GCNT1, HEATR1, PRKAR2A, QTRT1, RCSD1, RASL10B, CNTNAP5, TXNIP, PCDHA9, ZSCAN1, ABCG2, MANSC1, TULP2, SYCP3, SLC6A9, KREMEN1, TIAL1, CFAP410, DCAF5,
BRIX1, DLGAP4, MME, PCDHGC3, FBXO48, COG3, GJA1, SRRM1, ACOT11, ANG, ABLIM2, HES6, GCLM, NEIL1, HSPB2, FZD9, RAB27B, SYT15B, HLA-DRA, MRPL50, SETX, MED18, CA5B, SRSF9, TIMP4,
RXFP1, KIF21A, PRAF2, BRD9, HDDC3, AK4, BMPR2, TZMP1, OGFRL1, AP1M1, ZW10, FANCE, SLC25A6, PABIR1, MCCC1, BTF3, GPR161, CARNMT1, ADD3, PAPOLA, XRCC2, MZF1, PSMD8, OPLAH, GAB3,
HMG20A, PAIP2, RTKN, MTX1, FRG1, PIPOX, TRMT5, PMPCA, LDHD, NCAN, LDLRAD3, DNAJA2, IKBKG, ABHD3, LRRC58, CHD9NB, ZBED8, SUPT7L
